Organism: Homo sapiens
Source: Enrichr library L1000 Kinase and GPCR Perturbations
Set type: genes differentially expressed after knockdown, knockout, mutation or overexpression of the named gene
Resource: https://clue.io/

Up-regulated or higher (300):
KRT37, PDPN, TRPC7, POU2F1, GAB1, MELTF, TEK, OR52A1, PAPPA2, LOC100130331, ZFTRAF1, KBTBD2, EEA1, CDC14A, RFPL1S, MR1, DDX19A, PRDM11, PHAF1, CASP10, KCNG1, TULP1, KIAA1654, LRRN2, NPAS3,
NIPAL3, VPS13D, IFT38, LENEP, H3C1, SYT12, ARHGEF4, VPS37A, ASIC2, B4GALT7, AAK1, EXPH5, ACAP2, EFNB1, PMFBP1, PVT1, AMN, KCNH4, TBX6, RAB36, NFE2L1, IFNA6, ZNF3, HSF2BP, IL1A,
OR1F2P, SLC6A2, SPTBN5, TLN2, ZNF133, THRA, CPLANE1, ZHX3, TBX21, EDA2R, ECE2, BPY2, SUGP2, INPP1, IL36R, OR12D2, ABCA11P, DLX6, MBL1P, CCDC40, PSORS1C1, DOK3, EML3, RARG, CACNG5,
H4C2, ZKSCAN4, CPSF4, DENND2A, MECOM, FLJ13224, DOC2B, DIDO1, TRO, MMP27, CA5B, TMPRSS5, CCDC82, LIMS3, KCNAB3, TMEM161A, ZNF79, GATA2, HES2, PICK1, TNPO2, DAB1, PCDHGA1, HHLA1, RSPH6A,
WSCD2, PCDHB1, ASAP1-IT1, IMPG2, IL4R, DRICH1, KIF25-AS1, TBX1, CFAP410, NDOR1, SMG6, GJA9, MAST2, ASMTL-AS1, C2CD2L, SNX29, GRIN2B, PLAAT2, CSNK1E, LOC729164, ARL4D, HAP1, DRD2, CHD7, HRK,
NEUROD2, ATXN2, CPLANE2, DAPP1, PPIEL, TTC22, ACYP2, EPS15L1, MYH14, CLTCL1, CTDSPL, ACSL6, ZFHX2, MUSK, PHF20L1, DCC, GRM6, RFX1, ADAM30, NEU2, HYDIN, KRT38, ESR1, FAM182B, TTC4,
KEAP1, LOC157562, MYBBP1A, RAB40A, N4BP1, QTMAN, SLC1A4, ASCL3, FKBP4, GNG13, CCDC30, CDH15, LILRP2, SLC22A13, BMP8A, CCKAR, GRIK4, DLC1, TRPV5, PRDM9, NPY2R, PTK2B, TNXB, IGF2-AS, KCND3,
CACNA1G, THRB, RGL2, OPRK1, CASS4, OCLM, RPA4, ARHGEF15, AGPAT4, ADD2, SCIN, DOCK6, URB1, KANK1, EDA, ATXN8OS, RCVRN, GUCY2D, PCDH11Y, MYOZ3, NRIP2, KIF26B, ACOT11, OPRD1, ADARB2,
LPCAT4, LATS1, FOXE3, SERPINA3, EGF, TEX15, ZNF391, RALGAPA1, TLE1, GPR75, POLR1C, HMHB1, PTCH2, RAD54L2, LOC441601, H4C8, LOC389906, DENND6B, GJC2, SMARCA4, MTOR, P2RX6, CHRNE, BFSP2, SLC22A17,
ERC1, RING1, EMC1, EPM2A, GPR4, CIRSR, CRTC1, CNKSR1, TEX13B, CDX4, LOC100131510, LIMK2, STK38, BMP1, NHERF4, INPP5D, ZFHX3, MAPK11, GRIN1, MGAT3, RHBDF2, MMP26, PSG1, EFNB3, WNT2B,
CDIP1, MACO1, DCLK2, PSG7, ZIC4, OVOL2, CEACAM21, CHRNB2, SYN3, CRLF2, BTNL3, MTNR1A, CST8, CBLC, CABP5, ITGA9, KDM4A, ARSF, CPNE6, MYCT1, HOXD9, KCNN3, LOC730227, RPL10, MAU2,
DRC11, POGLUT1, ZKSCAN3, NENF, EFR3B, CROCC, MAGEC3, CARM1, PHLDB1, ZNF606, PIWIL2, NOS1, FN3K, REEP2, KIR2DS4, FBXW4P1, CRYBG2, REL, INSL5, SLC49A3, MMP25, PFN1, EIF4G3, ZNF142, SEMA3F

Down-regulated or lower (300):
AAAS, ABCB11, ABRAXAS2, ADGRE3, ADGRV1, ADRA1B, AFF3, AKIP1, AKT1, ANAPC15, ANKS1B, ANP32CP, ANXA7, ARK2N, ASB4, ASCC1, ASF1B, ATAD5, ATG101, ATP11A, ATP6V0A2, ATP8B3, AURKA, AURKB, BAD,
BAZ1B, BIRC5, BMP8B, BNIP1, BNIP3L, BPESC1, BPNT1, BRCA1, BRCA2, BUB1, CABP1, CACYBP, CBX8, CCDC28A, CCNB1, CCNF, CDC20, CDC23, CDC25C, CDCA8, CDY1, CEBPB, CENPF, CENPN, CEP43,
CFAP70, CFL1, CHAF1A, CHRNB3, CINP, CKS1B, CLTA, CNOT8, CNOT9, CNTN6, COA1, COL19A1, COL4A3, CRYBA1, CSRP1, CSTF1, DCAF1, DDX46, DEFB126, DEPDC1, DMC1, DNA2, DNAJC9, DOC2A, DRG1,
DTX2P1-UPK3BP1-PMS2P11, E2F1, ECD, EDEM2, EEF1A1, EFCAB11, EXO1, EXOC6B, F2RL2, FAH, FAM13C, FAM186A, FANCA, FBXO4, FH, FIRRM, FOXM1, G3BP2, GABRB3, GALK2, GLE1, GOLGA5, GPR25, GPR45, GRIK3,
GSPT1, GTSE1, GUCA1B, H2AZ1, HAUS5, HDAC3, HFE, HJURP, HMG20B, HMMR, HROB, HSD3B1, HSF2, ICE2, IDH3A, IFNA1, IFT25, IL4, INF2, ING1, ING2, INSL4, JMJD6, JTB, KAT8,
KCNA2, KCNB2, KDELR2, KDM4D, KIAA0586, KIF20B, KIF22, KLHDC2, KLHL7, KRT35, LIMD1, LIMK1, LINC01587, LMAN2, LMTK2, LOC100127886, LOC100507424, LOC254896, MAGEB4, MCM10, MCMBP, MCPH1, MIF, MKRN7P, MORC1,
MRE11, MRPS14, MRPS16, MXD3, MYCNOS, MYH15, MYO7B, N4BP2L2-IT2, NACA2, NCAPH2, NCLN, NDC1, NDUFA2, NDUFAF5, NEIL3, NEK2, NFKB2, NFKBIB, NIN, NIPSNAP1, NKX6-1, NME1, NOL10, NOL12, NOP14-AS1,
NR2F6, NRF1, NRG1, NSL1, NUBP1, NUDT13, NUP188, NUP214, NUP88, NUSAP1, OGFOD2, OPRL1, OR11A1, OR2W1, OSGIN2, OTUD7B, P2RX2, PADI4, PARPBP, PCBD1, PCDHGB6, PCIF1, PCMT1, PCYT1B, PDE7B,
PDS5A, PEX19, PEX5, PIGO, PIN1P1, PIWIL1, PLK4, PMS2P3, POLA2, POLR2L, POLR3K, PPIA, PPIAL4A, PPP2R5A, PSME2, PTTG2, PTTG3P, RAB27B, RAD51, RARS2, RBL1, RBM14, RFC1, RFPL1, RMND5B,
RNPEP, RPL21, RPL30, RPL32, RPL41, RPL7A, RPL9, RPLP0, RPN1, RPS10, RPS15A, RPS18, RPS23, RPS29, RPS6, RPSA, S100A6, SAP30, SCAND1, SCN7A, SIGMAR1, SIM1, SIVA1, SKA1, SKP1,
SLITRK2, SNRPA, SNW1, SOX1, SOX14, SPATA1, SPO11, SSTR5, STAMBPL1, THAP9, TIMELESS, TIMM10B, TIPIN, TMED10, TMPO, TOP3A, TPSD1, TRAIP, TRIM3, TRMO, TRMT44, TUB, UBE2B, UBE2C, UBE2L3,
UBXN6, UGDH, ULBP1, USP39, VHL, VPS26A, VRK1, WAPL, WDHD1, WDR55, WDR76, WRAP53, YJU2, YY1, ZBTB14, ZBTB33, ZCCHC4, ZFP64, ZNF174, ZNF24, ZNF407, ZNF41, ZNF471, ZWINT, ZXDB

Set: AKT1 knockdown 96h A549
